Gene list: BRD-K77697725
Species: Homo sapiens
Database: Harmonizome dataset LINCS L1000 CMAP Chemical Perturbation Consensus Signatures
Set type: small molecule perturbation
Association: gene-small molecule associations by differential expression of gene following small molecule perturbation
Measurement: gene expression by L1000 assay

Increased expression (279):
ZBTB24, SMAD5-AS1, STX4, LUZP4, TREML2, PHKA1, PTPRF, DSCR4, RFWD3, SETD4, BAZ1B, RNF40, KRT32, CABIN1, QSOX1, NUP214, CD4, SH3BGRL, ADAM22, NALF2, MGST2, DGCR8, OR10J1, KRTAP5-9, KRT85,
ADTRP, KCNV2, ADAMTS12, USP21, SPECC1L, CLSTN1, CLTA, DCAF8, SORCS3, BCAN, NUP62CL, SIDT1, CENPT, ASB1, BCO1, GAK, RNF216, ARHGAP45, GRIN2B, UBA1, INPP5K, POLR2A, DENND4B, FGF2, ZCCHC2,
TULP2, CHMP1A, IKBKE, ZNF480, PYHIN1, TUBG2, IPO13, MINK1, CENPBD2P, NOC4L, LY6G5C, PPM1E, SPG7, CRB1, SNX13, BTRC, DPEP2, NOVA1, SUGP1, SEC63, FAM120C, MLYCD, GGT1, ASTN1, DRC4,
PPIL2, ARNT2, SLC16A10, POU2F3, RHPN1-AS1, GRAMD1B, GLOD4, OR7A17, AFF1, PEX11A, PTEN, POLE, CA1, ATP1B2, DCTN5, FKBP4, TCN2, ZNF235, HMGN1, LGALS9, DLG3, MAP3K3, MCHR1, KIRREL1, POM121L9P,
VPS50, MANBA, TAS2R3, DGKA, UBQLN2, AGRP, HCN4, USP10, RUBCN, LPAR2, TOP3B, YWHAH-AS1, TPTE, FGFR3, KPNA1, CRYGA, GON4L, LINC00474, NBEA, APLP2, PRPF8, CDON, HMGA1, ZNF324, MID2,
IPPK, POLDIP3, TGFB1, NEU3, TUBAL3, IFT122, MARF1, TRADD, ATP13A1, SLC30A3, IQSEC2, NAA11, PAFAH2, DMWD, TERF2, CA5BP1, NPRL3, EIF2AK2, ATP6V0C, PCDHB1, UBE2O, RNASE2, GSE1, ADAM11, CHST10,
HIP1R, RAC1, CSNK1D, TRPA1, ARHGAP33, FUT9, UBE2L3, DCT, CNNM3, ZBTB40, GPR31, TRIM45, RPS6KA6, SNTA1, AMMECR1, COLEC10, AQP3, MED15, OAZ3, SELPLG, IGFBP6, FTSJ3, GABBR1, PDE8B, B4GALT3,
RPL13P5, TAAR2, KCNJ16, YLPM1, CBX5, PRR13, SUSD5, KIF4A, UFC1, TMBIM6, PBX1, TAS2R8, DOCK3, ADAT1, DNMT1, MCM3AP, ANKH, KLF11, PLEKHA8P1, SRRT, EPB41L5, BRINP3, SYCE1L, FIG4, SUPT5H,
NONO, TCF25, B3GALT5, UST, PKD1P1, BRWD1, ABCF3, ZNF180, FOXM1, KRT33B, ZNF507, MICALL2, OPCML, OS9, MIR9-1HG, TUBGCP2, SEMA3E, PLEKHB2, DGS2, NMU, BAIAP3, DCLK2, NAP1L2, SAFB2, CORO7,
CTSA, CCDC88A, NRCAM, KPNA6, CCL23, LYPLA2, PHEX, SP140L, MAPK10, ATP4A, BANP, KRT76, PI4KA, BRINP1, SPMAP2, NSUN7, SMPD2, NXF1, RORC, MCM5, ATP6V0D1, BCLAF1, FSHR, TRIP12, ABCF1,
NPAP1, ZNF263, SLC29A1, ANAPC2, OR12D3, GCC1, GDI2, CD44, B3GALT1, ADAMTS6, LRRC31, SETX, CCPG1, ERCC3, TESK1, MAN2C1, MAGEB2, TCIRG1, CHRM2, KMT2B, APP, MMP20, CNNM1, NCOR1, ZNF287,
SCAMP4, IFNA21, HNRNPM, KRTAP5-8

Decreased expression (203):
SEM1, SH3PXD2A, ADRA2C, MRPL16, SPIN1, SNRPD2, GUCY1B1, RPL35, ACTB, ATP5MC1, NDUFS1, TSG101, FKBP3, CAVIN2, CYTH3, NTM, WIPI1, ELOC, ACYP1, PSMA5, POLH, AGAP1, PPA1, TMEM14A, SSR3,
MAG, RNLS, RBBP8, ACSL5, SNRPB2, SDHD, STK17B, PRIM2, MRPL33, EDEM2, EBF2, KANK3, TUBA1B, LMCD1, POFUT1, TUBA1C, CSNK1G3, RNASEH2A, NARS2, APOBEC3F, AOPEP, RAB32, SLAMF7, PAPSS1, CORT,
RWDD3, OLFML2B, WWC2, NDUFA8, NUBPL, CYP2W1, RMDN1, TMEM126B, P2RX1, PBK, NHP2, SNAI2, RWDD1, TPRKB, STMN3, CCND1, PSME1, DHRS1, SIAH1, CALCA, PRDX4, APOO, NCK1, SEMA3B, MRPL11,
CDH15, PRKRA, MRPS22, UQCRQ, YIF1A, CRYGD, COX7A2, SUGCT, MRPS15, OSTF1, PFDN4, ESD, DLAT, LHFPL6, FGL1, CKS2, ACOX1, ZNF277, LRP6, RPS21, SPON1, PCDHB12, ZNF536, TNFRSF14, TM2D1,
F2RL1, KIF3A, C11orf58, CAMLG, STXBP6, DCAKD, TIMM8B, MYL6B, THOC7, CYC1, FABP4, DPM1, MAP1LC3C, CEACAM5, GNAI3, MAP9, TNFAIP6, BIRC7, MRPL22, TPGS2, RFXAP, GEMIN2, NR1D2, MCAM, CD200,
LAPTM4B, CCNG1, RCN2, GTF3A, CD47, TRPV2, HUNK, PLAU, LILRA3, LRRC20, DMAC2L, GET3, UCHL3, KCNJ8, MRPL17, TNNT2, PDZD8, SMIM8, DCUN1D2, DYNLL1, ESF1, TP53TG5, CCNH, SCN5A, NDUFA7,
METTL5, NTAQ1, NDUFAF1, GGH, JAM3, MED28, CREB3L1, ALDH3A2, PAOX, IBA57, ARMC1, MRPS31, RAB27B, SPARC, EEF1B2, MTERF3, ATP5PD, CUL2, B3GNT2, RARRES2, SKP2, OR10H1, NDUFB1, MFAP5, DSC2,
PSMA1, CDKN3, THBS2, ALG5, VRK1, TWSG1, WARS2, HIGD1A, C8orf44, CD79B, KLF5, CES1P1, KYAT3, RPL35A, BORA, LSM12, L2HGDH, TMEM212, LILRB3, TNNI1, ADSL, NDUFB6, KCNIP2, FAM216A, MRPS33,
STARD13, PPP1R16B, GJB1
